IOWH-032
Homo sapiens, Enrichr library LINCS L1000 Chem Pert Consensus Sigs

Set type: genes differentially expressed after treatment with a drug or compound
Resource: https://maayanlab.cloud/sigcom-lincs/#/Download

Up-regulated or higher (245):
SOX10, NLGN4X, GTPBP8, HSPH1, NPDC1, NES, LYZ, PEG3, PNO1, SLC2A3, CRIP1, RELN, CTNNB1, SRSF1, CHI3L2, CSTA, WDR1, SCD, IRS2, TNFAIP3, SLC1A3, CALML5, SYBU, HOXB2, SERPINF1,
L1CAM, TARBP1, PMM2, DNM1L, ELF1, DMD, LTBP3, CRNKL1, LITAF, MICALL1, LAP3, TIA1, NDFIP1, PIP, CCNE2, ACSL3, GINS1, RPP40, BCL11A, TAGLN3, MLXIP, PPIF, PFKP, SEMA6A, KRT23,
NDUFAB1, OPHN1, SRSF5, G3BP1, AZGP1, HNRNPL, ATP6V0E2, BAALC, RUFY3, AKAP12, COL9A3, CAD, ASRGL1, AK4, HOMER3, SOD2, IGSF1, RNF130, PEX11A, AMPH, SGK1, PUS7, NEFH, UAP1L1, MCM6,
CERS2, TNFSF4, DNTT, KRT14, JUNB, TBXA2R, TNFSF10, ABAT, HAT1, SELENOT, COL6A1, PDZD2, PITX1, VSNL1, NRN1, SLC17A9, NXT1, HLF, CD200, DBI, STK10, PCMTD2, CXCL12, KRT5, LCN2,
PROM1, FXYD5, DNMT3B, STAP2, ENPP1, CHRDL1, SNRPB2, ANXA9, METRN, FN1, PLIN1, SLC5A6, SRSF6, RUNX1, PPFIBP1, TRIM14, DPY19L4, INSIG1, TNFAIP2, ARPC1B, ATP5MC3, NKX3-1, WASHC4, WFDC2, ADIPOQ,
DLX2, POLR2I, ACKR3, STATH, CFAP20, MTERF3, SOSTDC1, SPHK1, GATA2, FXYD3, IL17RB, PRKAR2B, SLC75A1, FASN, TYMS, FXYD6, BANF1, TMEM45A, PCNA, CXCR4, RBM39, TF, C3, FABP4, CD83,
ADGRA3, NRCAM, DCAF16, SORD, HNRNPAB, PMP2, FPGS, ISL1, MYO5C, SELL, AGT, UQCRFS1, KHDRBS3, NSFL1C, PIK3CD, MSMB, CCDC86, TRIM29, HSPA8, PLA2G2A, COG7, FAM111A, GYPC, RARRES1, MRPS28,
MUC16, UGT2B28, IFRD2, DCK, DGKZ, DNAJA1, SREBF1, C2CD5, F12, RRM2, CXCL8, SH3GL2, VAV3, PIN1, RPL10, STMN2, GINS2, ZNF706, S100A7, SRSF7, PUF60, GAL, C1QBP, ZNF232, TFPI,
SPATS2L, MB, KRT7, SCGB2A1, EIF5A, MCM4, GPX1, PPP1R15A, PDE3B, TMEM230, DUT, CGA, MCM2, PLEKHJ1, ALG6, TBX3, TOR1AIP1, SNRPB, WWC1, AURKB, MDH1, MBOAT7, DIO1, INPP5F, PXDN,
TPM4, KRT17, CYC1, SLC26A4, PLEKHB1, DHRS2, RAD51, PLOD2, PLP1, MCM5, BST2, NOP56, HHEX, TSPO, DNAJA3, STEAP1, FKBP1A, HK2, RBP4, KIF20A

Down-regulated or lower (245):
ABCC5, ACSL5, ACTA2, ADAMTS5, ADGRE5, ADGRF5, ADM, ADO, AGR2, AGTR1, AHSP, AKR1B10, AKR1C1, AKR1C2, AKR1C3, AKR7A2, AKT3, ALAS2, ALCAM, ALDH1A2, ALDH2, ALDOB, ALOX5, AMIGO2, AOC1,
APOLD1, AQP1, AREG, ARL4A, ATP5IF1, BAG2, BCAM, BEX1, C4BPA, CA12, CADM1, CAST, CCL4, CCN1, CCNB2, CD38, CD44, CD55, CD8A, CD96, CDC20, CDH11, CDH17, CEACAM5, CEACAM6,
CFLAR, CIT, CLC, CLIC5, CNN3, COCH, COLEC12, COXFA4L2, CPE, CSRP2, CTSE, CTSZ, CXCL14, CXCL5, CYFIP2, CYP1B1, DAXX, DCLK1, DDAH1, DDAH2, DEFA4, DEFA5, DENND1B, DESI2, DIPK1A,
DLC1, DMBT1, E2F2, EDNRA, EFEMP1, EFHD1, EMP1, EMX2, ENPP2, ENPP4, EPS8, F3, F5, FBP1, FGFR3, FSTL1, FXR1, FXYD2, FZD2, GALC, GALNT10, GATA6, GEM, GJA1, GLIPR1,
GNLY, GNPAT, GRIA2, GSTZ1, GUK1, GZMH, HBD, HEPH, HNMT, HOPX, HOXA5, HSPA13, HSPA2, IARS2, IDE, IFI44L, IGFBP5, IL18, IL2RB, IL7R, INPP4B, IRS1, ITGBL1, KCTD12, KLRB1,
LBH, LEF1, LGALS3, LGALS4, LGR4, LTBP1, MALL, MED1, MED13, MET, MGAM, MGP, MICAL2, MMP12, MX1, MYBL1, MYH11, MYLK, NDNF, NEDD9, NELFE, NEO1, NFATC3, NOTCH3, NR3C1,
NRP1, NT5E, NTS, OLFM4, P3H2, PBLD, PCSK1N, PDGFC, PDGFD, PF4, PHLDA1, PID1, PLA1A, PLA2G7, PLBD1, PLEKHM1, PLN, POSTN, PPBP, PPM1B, PPP1R3C, PRF1, PRKCH, PRR16, QPCT,
RANBP9, RAP2A, RASA4, RASGRP1, RBM34, RBM47, RCAN1, REG1A, REG1B, RIT1, RNASE1, RNF5, SCEL, SCGB1A1, SEC14L1, SEC62, SERPINA1, SFTPA2, SFTPB, SGMS1, SH3BGRL, SIDT2, SIRT3, SLC30A1, SLC37A4,
SLC39A8, SLC3A1, SLC4A1, SLC6A14, SLC7A11, SLC7A5, SLC7A7, SLC7A8, SMAP1, SPINK1, SPP1, SRC, SRGN, SSBP2, STAG2, STAT4, STC1, STN1, STON1, SULT1C2, TAX1BP1, TESC, TFF3, TFPI2, TGFB2,
TGFBI, THBD, TIMM9, TM4SF4, TMC5, TNFAIP6, TP53I3, TSPAN12, TUBB2A, TUBB2B, TXNIP, UCHL1, VEGFA, VWF, WIF1, WT1, XCL1, ZBTB38, ZIC1, ZSCAN18
